Netilmicin-41 mg/kg in Saline-Rat-Kidney-5d
Rattus norvegicus, Enrichr library DrugMatrix

Set type: genes differentially expressed in rat or human cells and tissues after a compound
Resource: https://ntp.niehs.nih.gov/drugmatrix/

Up-regulated or higher (361):
Picalm, RT1-Da, Txnip, Slc25a36, Srsf11, Smim8, Bex3, Arl8b, Btf3, Zfp36l1, Vdac2, Srsf5, Mif, Cd74, Crb3, Dazap1, Apoo, Akt1, Ubqln1, Chd4, Fahd2a, Rarres2, Psph, Tsc22d1, Spp2,
Nt5e, Mrps5, Tarbp2, Rpl10, Wbp2, Bcas2, Ewsr1, Atp6v1a, Usp40, Ptgds, Kmt2b, Rin2, Samm50, Med17, Nnt, Araf, Nedd4, Smad5, Tns1, Nr1h4, LOC103690178, Pccb, Dhrs3, Tmem51, Dync1i2,
Fbh1, Aldh6a1, Gpx3, Vps4a, Eif3g, Khk, RT1-DMb, Arl6ip5, Dock8, Tgm2, PTHR1, Cyp51, Ankrd37, Ndufs2, Rps6, Rbm8a, Comt, Plac8, Dusp3, As3mt, Clp1, Hspa8, Csrp1, Lrpap1, Cct2,
Col4a5, Ethe1, Mgp, Ltbp4, Dync1li2, Cops9, Bnip3l, Tmem150a, Wdr1, Uba3, Dlc1, Lyz2, Psma2, Etnk1, Rpl32, Thada, Rpl6, Acly, Ifrd1, Ncbp1, Tollip, Ptpro, Mxd4, Slc22a12, Tmem252,
Rps17, Rpl35a, Sephs2, Ptcd3, Hand1, Arl1, Dio1, Cisd1, Nudt4, Cotl1, Umod, Glrx3, Ccn2, Slc25a52, Adnp, Ppp2cb, Mag, Chkb, Tln1, Mbd3, Ehhadh, Ezr, Ddc, Banf1, Rraga,
Plpbp, Fkbp5, Rps15, Calml4, Pck1, Rps5, Psmb3, Adss2, Vps29, Nfe2l2, Emc3, Stard7, Rapgef5, Slc2a5, Glb1, Kti12, Nisch, Fbp1, Folr1, Ywhah, Hnrnpm, Acadvl, Nipsnap1, Agxt2, C7h8orf82,
Mgst1, Cxcl16, Rnf130, Glod5, Dpp7, Rhoc, Luc7l2, Cstb, Hadh, Btg2, Dcxr, Mtarc2, Cryab, Prelid1, Lmcd1, Pah, Tgoln2, Rps7-ps20, Smndc1, Tmem11, Pggt1b, Glyatl2, Nr2f6, Rps19, Nit1,
Stmp1, Slc22a1, Slc7a9, Tceal9, Ehd1, Epb41l5, Snn, Nptn, Rufy1, Os9, LOC690109, Stat1, Col6a3, Eef1g, Usp28, Arid2, Lypla1, Glul, Fam20c, Plod2, Psmd2, Slco2b1, Krt7, Rab11fip3, Rap1gap,
Acy1, Psat1, Calm3, LOC302085, Grn, Nap1l4, Defb1, Atp5f1c, Fuca1, Ppp1ca, Ran, Nat8f3, Gnb1, Septin2, Zfp36l2, Atp6v0e2, Aadat, Anapc2, Ppp2ca, Hmbs, Alas1, Gpc4, Psmb4, Pitpnm1, Hspbap1,
Dus1l, Depp1, Eif5, Bzw1, Hopx, Sult1c2a, Chchd3, C1qc, Chpt1, Akt2, Cpeb4, Degs1, Furin, Ndel1, Sctr, Myh9, Fth1, Klf15, Ufl1, Lamp1, Atp5mc1, Shisa5, Bsg, Hmgb1, Zeb1,
Acadm, Abca2, Bsnd, Tacr1, Acta2, Ndfip1, Pts, Id2, Spp1, Slc25a4, Sparcl1, Nptxr, Fbxw5, Plat, Src, Fbxo22, Psmd3, Papss1, Net1, Fbln5, Wbp1l, Slc37a4, Kmo, Ctsl, F3,
Snrpb, Fam120a, Nme1, Rock2, Nlgn2, Inpp5b, Fgf9, Cic, Ptpa, Per1, Sert1, Sdcbp, Mrps35, Egln1, Anapc11, Rbm39, Rida, Mgat4b, Gsr, Aifm1, Id3, Atp6v1c1, Cdv3l1, Hao2, Tyrobp,
Nap1l1, Cxcl12, Hnrnpk, Clta, Dennd5a, Plekhb2, Fundc1, Gldc, Kiaa1191, Fxyd2, Crat, Slpi, Snx5, Rps11, Cltc, Laptm4b, Tnks2, Fmo1, Zfp354a, Sparc, Zfp469, Tjap1, Clk4, Uqcrh, Snw1,
Rpsa, Slc25a25, Tpt1, Vkorc1, Herpud1, Atp5mf, Sdhd, Ndufs6, Fmc1, Zfp638, UGT1A6, Hsd11b2, Dlg1, Grhpr, Nrep, Acat1, Tomm20, Selenop, Etfb, Fads1, Hexa, Igfbp5, Ctbp1, Ciao2a, Acsl3,
Bud23, Cd63, Tsc22d3, Pcbp1, Gstt3, Cox7b, Zfyve21, Ranbp9, Egf, Gda, Nid2

Down-regulated or lower (239):
Tmed7, Gstp1, Manba, Uxt, Zbed3, Prlr, Rpl39, Mrps12, Smagp, Osgin1, Dpys, Slc6a18, Plpp3, Cox7a2l, Acaa1b, Fahd1, St3gal6, Papola, Tmlhe, Selenoh, Plau, Gsta2, Pttg1ip, Osbpl9, Cyp2e1,
Rpl10a, Trpm7, Nedd8, Rheb, Yipf5, RGD1564906, Pecr, Aspg, Dhrs11, Gclm, Anxa1, RGD1561181, Dohh, Ubl4a, Alad, Palm2akap2, Kmt5a, Pgk1, Mrpl9, Ak4, Gc, Psmc1, C13h1orf116, Lypla2, Dynll1,
Micos10, Wsb2, Rbis, Esd, Bckdhb, Vrk3, Slc22a2, Ndufa10l1, Ei24, Sub1, Lamp2, Ibsp, Mpnd, Acsm2, Cul3, Babam2, Echs1, Ggh, Wdfy1, Lias, Cib1, Pfdn1, Sec22b, Gamt, Psma4,
Sccpdh, Psma6, Ndufb11, Abhd14b, Bkgd, Atp5pb, Ephx2, Atp1b1, Ndufaf8, Pyroxd2, Apoe, Dpp4, Sypl1, Alas2, Gss, Cltrn, Adtrp, Ndufb10, Trappc1, Tff3, Espn, Pithd1, Ldha, Tfrc, Prph,
Rhoa, Uty, Atp5po, Psmb7, Snx3, Fuom, Bud31, Cdc42, Pierce2, Kdelr1, Tnc, Ndufb8, Ugdh, Clns1a, Acp2, LOC364802, Ostf1, Pfdn5, Ndufb5, Cxxc5, Rhot1, Slco1a1, Ttc1, Rnf181, Dstn,
Slc3a1, Apcs, Slc7a12, Mrfap1, Ciapin1, Atp5mc2, Tpd52l2, Acox1, Eci3, Acadl, Arpc1b, Galnt11, Med1, Zfx, C1qbp, Hnmt, Cisd3, Eef1b2, Ldhal1, Ddx24, Cnot10, Fam98a, Ppp1r1a, Cox5a, Wfdc2,
Xpo7, Dusp7, Igsf11, Cmbl, Ndrg1, Tubb4b, Anpep, Tor1aip1, Popdc2, Fyttd1, Stx18, Odc1, Gng13, Ing4, Atp6ap2, Ccdc47, Pgrmc1, Mrpl16, Cndp1, Slc22a5, Rpl23, Zbtb7a, Hsbp1, Bpnt1, Zswim8,
Utp3, Ndufv2, Yae1, Ccng1, Ankrd13c, Ndufa3, Psme1, Haao, Cyb5a, Epcam, Ces1c, Slc17a5, Mrps30, Prss8, Cdo1, Trappc2, Atp5f1d, Psmc5, Ccdc80, Ppp4r1, Prdx2, Cfl1, Tmem147, Pgam1, Smpd1,
Coprs, Rps20, Pacc1, Mrpl28, Mrpl42, Phb2, Idh3g, Dynll2, Klc1, Cycs, Fbxo7, Inmt, Cnpy3, Rpl12, Enpep, Chd1l, Itpa, Selenof, Tnfsf12, Acaa2, Cinp, Akr1a1, Plcg1, Csde1, Urod,
Rab11a, Tcp1, Tcea3, Tbca, Nit2, Arl2bp, Lhpp, Fmo3, Mdh2, Hspe1, Mpc1, Canx, Echdc2, Zfand6
